Organism: Homo sapiens
Source: Enrichr library LINCS L1000 Chem Pert
Set type: genes differentially expressed after treatment with a drug or compound
Resource: https://clue.io/

Up-regulated or higher (96):
- TM9SF1 (transmembrane 9 superfamily member 1)
- CPD (carboxypeptidase D)
- PLSCR2 (phospholipid scramblase 2)
- MAGOHB (mago homolog B, exon junction complex subunit)
- PLXDC1 (plexin domain containing 1)
- COPS8 (COP9 signalosome subunit 8)
- SLC38A6 (solute carrier family 38 member 6)
- FSD1 (fibronectin type III and SPRY domain containing 1)
- GOLT1B (golgi transport 1B)
- ZNF821 (zinc finger protein 821)
- CCL17 (C-C motif chemokine ligand 17)
- SNAPC3 (small nuclear RNA activating complex polypeptide 3)
- RIMS2 (regulating synaptic membrane exocytosis 2)
- CAPN10 (calpain 10)
- APOE (apolipoprotein E)
- PLXNB1 (plexin B1)
- EPB41L1 (erythrocyte membrane protein band 4.1 like 1)
- RFX1 (regulatory factor X1)
- MT1G (metallothionein 1G)
- CEP76 (centrosomal protein 76)
- NEUROD6 (neuronal differentiation 6)
- NR0B1 (nuclear receptor subfamily 0 group B member 1)
- SRPK3 (SRSF protein kinase 3)
- SMYD3 (SET and MYND domain containing 3)
- NCR3 (natural cytotoxicity triggering receptor 3)
- PLSCR4 (phospholipid scramblase 4)
- SRCAP (Snf2 related CREBBP activator protein)
- OGFOD1 (2-oxoglutarate and iron dependent oxygenase domain containing 1)
- PRCP (prolylcarboxypeptidase)
- ADRA2A (adrenoceptor alpha 2A)
- PROM1 (prominin 1)
- PLP1 (proteolipid protein 1)
- PRPF18 (pre-mRNA processing factor 18)
- SYT11 (synaptotagmin 11)
- CYCS (cytochrome c, somatic)
- FEZ2 (fasciculation and elongation protein zeta 2)
- LHCGR (luteinizing hormone/choriogonadotropin receptor)
- RNASEH2A (ribonuclease H2 subunit A)
- SLC30A10 (solute carrier family 30 member 10)
- DBP (D-box binding PAR bZIP transcription factor)
- MTMR7 (myotubularin related protein 7)
- PIN1P1 (peptidylprolyl cis/trans isomerase, NIMA-interacting 1 pseudogene 1)
- PLS3 (plastin 3)
- VEGFA (vascular endothelial growth factor A)
- PPFIBP2 (PPFIB scaffold protein 2)
- KCTD14 (potassium channel tetramerization domain containing 14)
- PDE4DIP (phosphodiesterase 4D interacting protein)
- CA3 (carbonic anhydrase 3)
- SHTN1 (shootin 1)
- LOXL2 (lysyl oxidase like 2)
- PODXL (podocalyxin like)
- ZWINT (ZW10 interacting kinetochore protein)
- PLCE1 (phospholipase C epsilon 1)
- NR4A3 (nuclear receptor subfamily 4 group A member 3)
- NR3C1 (nuclear receptor subfamily 3 group C member 1)
- HMBS (hydroxymethylbilane synthase)
- RERE (arginine-glutamic acid dipeptide repeats)
- SRC (SRC proto-oncogene, non-receptor tyrosine kinase)
- ATOSB (atos homolog B)
- PTK2B (protein tyrosine kinase 2 beta)
- TMED10 (transmembrane p24 trafficking protein 10)
- MSX1 (msh homeobox 1)
- NBR1 (NBR1 autophagy cargo receptor)
- PPIA (peptidylprolyl isomerase A)
- ICAM3 (intercellular adhesion molecule 3)
- SLC29A1 (solute carrier family 29 member 1 (Augustine blood group))
- ANGPT2 (angiopoietin 2)
- PIP4K2A (phosphatidylinositol-5-phosphate 4-kinase type 2 alpha)
- LSM14A (LSM14A mRNA processing body assembly factor)
- ERLIN1 (ER lipid raft associated 1)
- CAPRIN1 (cell cycle associated protein 1)
- SLC27A3 (solute carrier family 27 member 3)
- ING1 (inhibitor of growth family member 1)
- EI24 (EI24 autophagy associated transmembrane protein)
- CYP2W1 (cytochrome P450 family 2 subfamily W member 1)
- MAP2K2 (mitogen-activated protein kinase kinase 2)
- ADH5 (alcohol dehydrogenase 5 (class III), chi polypeptide)
- MNAT1 (MNAT1 component of CDK activating kinase)
- SLC17A2 (solute carrier family 17 member 2)
- ACTG1 (actin gamma 1)
- RADX (RPA1 related single stranded DNA binding protein, X-linked)
- NR0B2 (nuclear receptor subfamily 0 group B member 2)
- POP5 (POP5 ribonuclease P/MRP subunit)
- SQLE (squalene epoxidase)
- PAX4 (paired box 4)
- GNAT1 (G protein subunit alpha transducin 1)
- MOCS2 (molybdenum cofactor synthesis 2)
- FBXO9 (F-box protein 9)
- CMAS (cytidine monophosphate N-acetylneuraminic acid synthetase)
- POLR3F (RNA polymerase III subunit F)
- INF2 (inverted formin 2)
- ABCA4 (ATP binding cassette subfamily A member 4)
- COPS7B (COP9 signalosome subunit 7B)
- PIGF (phosphatidylinositol glycan anchor biosynthesis class F)
- SPPL2B (signal peptide peptidase like 2B)
- ADCY2 (adenylate cyclase 2)

Down-regulated or lower (65):
AMZ2, ATXN7L1, CRYZL1, CREBL2, DLEC1, ATP2A3, ZSCAN16, ZNHIT2, CCND3, CCDC40, ZNHIT1, EED, IL21R, ZNF839, GATA1, GNAQ, CA5BP1, ZPBP, WDTC1, ZYX, ZNF783, ZZEF1, ABHD2, ZNF79, ABCF1,
ADCK2, C2, DCK, ASGR1, HADHB, BLOC1S1, ZSCAN12, CAPN9, EML3, CENPC, ZRSR2, ADI1, HFE, CXCR3, ZNHIT6, DRAP1, DENND6B, CDK16, IGHM, DDR2, RRN3, CDKN2A, CACNB1, ADM, DLGAP1,
ATP5PO, DCTN5, DNTTIP2, BLNK, PIN1, CDC14A, ETF1, KIF14, ZNF586, TUBB6, ANO2, ANXA11, DCPS, BSPRY, CCDC33

Gene list: CPC006 TYKNU 6H-rottlerin ncgc00025228-11-9.68
